CSNK1E knockdown 96h A549
Homo sapiens, Enrichr library L1000 Kinase and GPCR Perturbations

Set type: genes differentially expressed after knockdown, knockout, mutation or overexpression of the named gene
Resource: https://clue.io/

Up-regulated or higher (300):
BIN2, OR3A1, INSL5, OR2H1, BLZF1, UTP25, TBX6, KHDC4, PREX2, CDC37, TBC1D2B, OR7E19P, EMSY, ZNF189, ASCL3, RNF32, PSG3, DGKG, RPE65, RDH8, MUC6, LOC100272228, DNAAF1, ZNF215, IQSEC3,
ZFAND5, DLGAP1, G3BP1, GABPB1-IT1, RBMXL2, TAF13, ADAM3A, ATRX, SUMO4, RAB2A, EPOR, ADAM18, ATG3, CTSS, DKFZP547G183, ST20, GPR22, TNFSF14, CHRNB4, DNAH9, DDA1, LOC100093698, FLJ13224, OPRK1, GADD45A,
GLYR1, CCDC87, IFNA5, MAK, ZNF493, OR1E1, KRTAP1-3, ZCWPW1, DCAF13, DNAH6, IL19, OR2S2, PSG2, MAPK14, MEP1B, HBE1, TECPR2, GRAMD1C, KLF17P1, SUGP2, CCDC121, ITM2C, HCN4, SLC39A9, FAM204A,
CBFA2T2, ZNF778, DUX4L8, LRRN2, TMEM8B, BRWD1, TAS2R10, SHC3, TRAP1, HEXA-AS1, RGS12, MC3R, VN1R1, GLRA3, AP3M2, GAGE1, IL17A, CSPP1, CRYBA2, ANXA11, DNAJC28, TREX2, STXBP5L, MOGAT2, LRRC36,
DOCK6, TAF1C, AVPR1A, HOXA2, MED12, GAD2, GUCY2F, GRK4, ARHGEF12, FEZF2, HYDIN, GABRB1, CYSLTR1, ADGRB2, LIG4, ADRB2, CCHCR1, MAPK8, CFAP46, GRAP, ZNF287, MTNAP1, THPO, TXNRD1, TEKT2,
DGCR6L, KAZN, SMARCA4, CFHR5, SULT1E1, FER1L4, RGS7, WDR41, TSEN2, MMP27, HP, CEP290, IL21, GPALPP1, USP27X, KRTAP2-4, SNRNP70, TSGA10, ZBTB33, DDX3X, RAB30, TAF9B, MAP6D1, ELK4, PRKAG2,
UBE2B, NUBPL, FOXN3-AS2, VENTXP1, DERL1, CAMSAP1, MGC2889, N4BP1, CCNK, C8ORF60, MLXIP, MTMR8, TP53AIP1, EVI5, MYO3A, ZNF280B, IFT54, CACNA1E, PGLYRP4, ITGA9, KCNV1, NPAT, FETUB, ASMTL, KCNA4,
FAM182B, MTNR1A, SPAM1, SYN2, RPUSD2, ACKR4, LILRB1, APBB3, FAM182A, MAP7D3, GRM1, ZNF280D, ZNF562, WDR19, CNOT2, ULBP1, CKB, NEK1, SNCAIP, KIR2DL5A, CACTIN, ZNF682, ZPR1P1, DNAI1, ZNF839,
BTNL2, SPAG8, CPA2, DOP1A, CCZ1, H4C13, SCAND2P, DPF3, PDE3B, POU3F2, KDM4D, KIAA1654, LYN, SLITRK2, CNTNAP3B, DKFZP434C153, TMEM143, UTS2, BTRC, FGF8, PRX, ZNF141, ACOT11, TONSL, ADAM22,
ANKRD36BP2, YWHAH-AS1, RDX, MAN2C1, OR11A1, HTR2C, SUPT7L, TTLL5, COLQ, GPR25, KIR2DL4, RFX1, MSH3, SPIN1, IQCK, NOTCH3, UBE2Q1, MAP3K20, ALOXE3, NPR2, TUBBP5, GLE1, HHLA1, CERNA1, ESRRB,
MOCS3, TRAF3IP2, C16orf95, CIRSR, LOC220077, RPP40, CHRND, PEX5L, RAB36, INPP4A, NR2F6, GREB1, MICOS10P1, CCDC170, NDOR1, MFSD6, TEX28, JAK3, KIR3DX1, TMCO6, IRAK3, HR44, IFNA21, GPR50, MGC2752,
MTAP, HOXD9, OR7C1, MAGEC3, FAM135A, DNAH7, BPNT1, KLHL35, STAM2, PPP4R3B, TREM1, TEC, NR2E1, PSG11, FAABTP, MORC2, PMCH, SLC30A4, RNF146, EXOSC1, C14ORF56, TAS2R14, TRIM46, BAALC, FLJ42627

Down-regulated or lower (300):
ABCB9, ABCC2, ABHD11, ABHD14A, ACADS, AGMAT, AGRN, ALKBH4, AMELY, ANAPC13, ANKS1B, AP5S1, APBB1, APBB2, APEX1, ARL2, ARPP19, ATP5MG, ATP6V0A2, ATXN7L1, AUNIP, B3GAT3, BCOR, BIRC5, BLVRA,
BORCS6, BUB1, C1QBP, CACNG1, CASKIN2, CASQ2, CBLB, CCDC106, CCDC85B, CCDC9, CCNA2, CCNB1, CCR6, CCT5, CD24, CDH17, CDK1, CHAF1B, CHD1, CHD3, CHRNE, CLIC1, CMKLR1, CNNM1, COA1,
COMMD8, COQ10B, CREB3, CRYGB, CRYGC, CT55, CTTN, CUL4B, CYP19A1, DAG1, DARS2, DBNDD1, DCAF15, DCTN3, DCTPP1, DDB2, DNAJB6, DOK4, DPP3, DPYSL2, DPYSL4, DUS2, DVL2, DZANK1, EDNRB,
EEF1A2, EIF2B1, EIF4EBP1, ELOA, ELP1, EMC1, EML3, ENDOU, ENTPD2, EXOSC2, FABP2, FAM110D, FAM3A, FANCC, FBXO40, FGF17, FLT3LG, FOXD2, FOXJ2, GABPB1, GABRR2, GAPDH, GCC1, GDI2, GFRA2,
GIPR, GJA1, GMEB1, GPATCH3, GPN2, GPR137B, GRIP2, GRK6, GRTP1, GTF2H4, GTSE1, HAND2, HGD, HIVEP3, HJURP, HOXC13, HROB, HSD17B14, HTR1D, IGH, IL33, INPP5B, INSRR, INTS6, JMJD1C,
KARS1, KCNA3, KCNC2, KCNC4, KCTD2, KIF24, KIFBP, KLHDC4, KLHL18, KLHL27, KLHL7, KRI1, KRT38, KSR1, LDLR, LHB, LIMK1, LINC00312, LOC730227, LPCAT3, LSM5, MAL, MBD3, MCAT, MED16,
MED8, MLH1, MLX, MMP19, MMRN1, MOSPD3, MRM1, MRPS16, MTERF1, MUC13, MYCBP2, MYNN, MYOZ1, NAGLU, NCAPH2, NFX1, NHEJ1, NIPA2, NPAS1, NRP2, NUDT7, OAT, OGG1, OR10C1, ORMDL2,
OSBPL10, P3H3, PACSIN2, PATZ1, PCBD1, PCBP2, PCIF1, PDCD6IP, PECR, PFN1, PIGH, PIGO, PKMYT1, PLA2G3, PLS1, PLSCR1, PLSCR3, PLXNC1, PNMA2, PODXL2, POLR2C, POLR2D, PRR16, PSMB6, PTDSS1,
PXMP2, RAB3D, RAD51, RASSF1, RBBP5, RCE1, RECQL4, RECQL5, RIT1, RMND5B, ROM1, RPL12, RPL13P5, RPL17, RPL23, RPL26, RPL30, RPL4, RPL7A, RPLP1, RPS10, RPS13, RPS17, RPS20, RPS24,
RPS29, RPS4X, RRM2, RRP7A, S100A4, S1PR4, SAMD4A, SBNO1, SCLY, SCNN1G, SFI1, SGK2, SHISAL1, SLC1A1, SLC25A6, SLC35A1, SLC50A1, SLC5A5, SLCO4C1, SLITRK5, SMAD6, SMARCD1, SMG6, SNRPA, SNRPB2,
SP110, STOML2, STRA13, STRADA, SUMO2, SVIL, TACC1, TADA3, TBXAS1, TCF3, TESC, THADA, THOC6, THTPA, TIMELESS, TK1, TLR8, TMEM106C, TMEM115, TMEM121, TMEM160, TMEM243, TOP3A, TRAIP, TRBC2,
TRIM3, TROAP, TSPYL2, TUBA1B, TUBA1C, TYMS, UBA52, UBOX5, UQCRC1, URB2, USP49, VPS33B, VPS37B, VSIG10, YBX3, YWHAZ, ZC4H2, ZNF208, ZNF335, ZNF384, ZNF410, ZNF484, ZNF639, ZPR1, ZWINT
